Gemfibrozil_NCI-H460
Homo sapiens, Harmonizome dataset Tahoe Therapeutics Tahoe 100M Perturbation Atlas

Gemfibrozil perturbation in NCI-H460 cell line (Tahoe Therapeutics)

Set type: drug perturbation
Association: gene-drug perturbation associations by differential expression of gene following drug perturbation
Measurement: gene expression by RNA-seq

Increased expression (100):
- PM20D1 (peptidase M20 domain containing 1)
- KYNU (kynureninase)
- HSP90B1 (heat shock protein 90 beta family member 1)
- DST (dystonin)
- COL5A2 (collagen type V alpha 2 chain)
- HSP90AA1 (heat shock protein 90 alpha family class A member 1)
- SH3KBP1 (SH3 domain containing kinase binding protein 1)
- COL8A1 (collagen type VIII alpha 1 chain)
- GDA (guanine deaminase)
- TRIO (trio Rho guanine nucleotide exchange factor)
- HERC4 (HECT and RLD domain containing E3 ubiquitin protein ligase 4)
- PLEKHA5 (pleckstrin homology domain containing A5)
- HSP90AB1 (heat shock protein 90 alpha family class B member 1)
- ATP2B1 (ATPase plasma membrane Ca2+ transporting 1)
- SLC38A2 (solute carrier family 38 member 2)
- PDLIM5 (PDZ and LIM domain 5)
- FMNL2 (formin like 2)
- ASPH (aspartate beta-hydroxylase)
- CD55 (CD55 molecule (Cromer blood group))
- ABL2 (ABL proto-oncogene 2, non-receptor tyrosine kinase)
- AKAP13 (A-kinase anchoring protein 13)
- GRAMD1B (GRAM domain containing 1B)
- SMAD2 (SMAD family member 2)
- DOCK4 (dedicator of cytokinesis 4)
- PSD3 (pleckstrin and Sec7 domain containing 3)
- DCBLD2 (discoidin, CUB and LCCL domain containing 2)
- HSPA5 (heat shock protein family A (Hsp70) member 5)
- NAP1L1 (nucleosome assembly protein 1 like 1)
- ZSWIM6 (zinc finger SWIM-type containing 6)
- VCL (vinculin)
- RAB3B (RAB3B, member RAS oncogene family)
- INTS6 (integrator complex subunit 6)
- LDHA (lactate dehydrogenase A)
- MAML3 (mastermind like transcriptional coactivator 3)
- MYOF (myoferlin)
- TGFBR1 (transforming growth factor beta receptor 1)
- DOCK5 (dedicator of cytokinesis 5)
- HSPD1 (heat shock protein family D (Hsp60) member 1)
- CANX (calnexin)
- ZEB2 (zinc finger E-box binding homeobox 2)
- HNRNPA2B1 (heterogeneous nuclear ribonucleoprotein A2/B1)
- DYNC1H1 (dynein cytoplasmic 1 heavy chain 1)
- ATXN1 (ataxin 1)
- JMJD1C (jumonji domain containing 1C)
- NPM1 (nucleophosmin 1)
- LIMCH1 (LIM and calponin homology domains 1)
- CXCL8 (C-X-C motif chemokine ligand 8)
- CSNK1A1 (casein kinase 1 alpha 1)
- DNER (delta/notch like EGF repeat containing)
- DNAJC5 (DnaJ heat shock protein family (Hsp40) member C5)
- GBE1 (1,4-alpha-glucan branching enzyme 1)
- EIF4G3 (eukaryotic translation initiation factor 4 gamma 3)
- SMOC1 (SPARC related modular calcium binding 1)
- TBC1D8 (TBC1 domain family member 8)
- SRGAP1 (SLIT-ROBO Rho GTPase activating protein 1)
- NEK7 (NIMA related kinase 7)
- MDM2 (MDM2 proto-oncogene)
- SLC7A11 (solute carrier family 7 member 11)
- FNDC3A (fibronectin type III domain containing 3A)
- PTEN (phosphatase and tensin homolog)
- BZW1 (basic leucine zipper and W2 domains 1)
- ASH1L (ASH1 like histone lysine methyltransferase)
- TPR (translocated promoter region, nuclear basket protein)
- MCL1 (MCL1 apoptosis regulator, BCL2 family member)
- SAMD4A (sterile alpha motif domain containing 4A)
- STC1 (stanniocalcin 1)
- SPOCK1 (SPARC (osteonectin), cwcv and kazal like domains proteoglycan 1)
- CTNNA1 (catenin alpha 1)
- AKAP12 (A-kinase anchoring protein 12)
- EIF3A (eukaryotic translation initiation factor 3 subunit A)
- FNIP1 (folliculin interacting protein 1)
- PPFIBP1 (PPFIB scaffold protein 1)
- SET (SET nuclear proto-oncogene)
- COL4A5 (collagen type IV alpha 5 chain)
- UBC (ubiquitin C)
- CARD16 (caspase recruitment domain family member 16)
- NR3C1 (nuclear receptor subfamily 3 group C member 1)
- XRCC5 (X-ray repair cross complementing 5)
- CRIM1 (cysteine rich transmembrane BMP regulator 1)
- PRKDC (protein kinase, DNA-activated, catalytic subunit)
- ANKRD17 (ankyrin repeat domain 17)
- IQGAP1 (IQ motif containing GTPase activating protein 1)
- SPTBN1 (spectrin beta, non-erythrocytic 1)
- EXT1 (exostosin glycosyltransferase 1)
- RERE (arginine-glutamic acid dipeptide repeats)
- BCAR3 (BCAR3 adaptor protein, NSP family member)
- DSCAM (DS cell adhesion molecule)
- EZR (ezrin)
- SNCA (synuclein alpha)
- PTK2 (protein tyrosine kinase 2)
- ELL2 (elongation factor for RNA polymerase II 2)
- RABGEF1 (RAB guanine nucleotide exchange factor 1)
- SLC44A1 (solute carrier family 44 member 1)
- RAB10 (RAB10, member RAS oncogene family)
- CREB3L2 (cAMP responsive element binding protein 3 like 2)
- UBR5 (ubiquitin protein ligase E3 component n-recognin 5)
- SQSTM1 (sequestosome 1)
- TOP1 (DNA topoisomerase I)
- LRPPRC (leucine rich pentatricopeptide repeat containing)
- ERBIN (erbb2 interacting protein)

Decreased expression (100):
FN1, GAPDH, TMSB10, PDE4D, PDE3A, RPS6, RPLP1, RPL35A, PLCB1, RPS19, ADGRD1, WARS1, LSAMP, RPS21, PCBP3, RBMS3, RPL34, RPL12, ZC3HAV1, RPL23, RPS27, NCKAP5, FTL, NALF1, EFNA5,
RPL36, CTNND2, AGAP1, RPS23, PYGL, RPL31, MT2A, CDH11, RPL35, RPL36A, RPS13, NRCAM, NAMPT, CACNA2D3, SCN3A, DPP10, RPS29, SEMA3A, SOX6, SLC7A2, OSMR, RPS16, TGFBI, RPL17-C18orf32, ISG15,
SEMA3D, RPL26, LAMA5, BMERB1, OASL, RPL19, RPL38, IGFBP3, TTC28, PCDH15, BCAS3, PTMA, IFIT3, RPS15, ADGRB3, IGFBP6, CADM2, RPS28, RPS14, S100A6, KIAA0825, ATP5F1E, SLCO1C1, SHANK2, TIMP1,
RPS27A, HLA-A, CCL5, SMYD3, SERPINB1, CDH13, PCED1B, NCAM2, RPL27, PTPN12, PCDH9, RPL37A, LOC112694756, SAR1A, CTSL, HLA-B, RPLP2, STEAP1B, TBXT, FTH1, NEDD1, LAMB1, RPL8, RPH3AL, RPL32
